Gene set: CPC005 A549 24H-tocainide hydrochloride-10.0
Species: Homo sapiens
Database: Enrichr library LINCS L1000 Chem Pert
Set type: genes differentially expressed after treatment with a drug or compound
Resource: https://clue.io/

Up-regulated or higher (49):
- ABCB6 (ATP binding cassette subfamily B member 6 (LAN blood group))
- CAST (calpastatin)
- CDC45 (cell division cycle 45)
- CEBPZ (CCAAT enhancer binding protein zeta)
- CEP76 (centrosomal protein 76)
- COMMD8 (COMM domain containing 8)
- COPS8 (COP9 signalosome subunit 8)
- DBI (diazepam binding inhibitor, acyl-CoA binding protein)
- DCTN1 (dynactin subunit 1)
- DDX4 (DEAD-box helicase 4)
- DICER1 (dicer 1, ribonuclease III)
- DUSP7 (dual specificity phosphatase 7)
- ECPAS (Ecm29 proteasome adaptor and scaffold)
- FSD1 (fibronectin type III and SPRY domain containing 1)
- GMFB (glia maturation factor beta)
- IGHMBP2 (immunoglobulin mu DNA binding protein 2)
- IKBKE (inhibitor of nuclear factor kappa B kinase subunit epsilon)
- ITCH (itchy E3 ubiquitin protein ligase)
- ITGB1BP1 (integrin subunit beta 1 binding protein 1)
- KCND3 (potassium voltage-gated channel subfamily D member 3)
- KIAA0319L (KIAA0319 like)
- KIR3DL1 (killer cell immunoglobulin like receptor, three Ig domains and long cytoplasmic tail 1)
- LAMB4 (laminin subunit beta 4)
- LOC440434
- MEAK7 (MTOR associated protein MEAK7)
- MLEC (malectin)
- MPZL1 (myelin protein zero like 1)
- NHLRC2 (NHL repeat containing 2)
- NOTCH2 (notch receptor 2)
- NPRL3 (NPR3 like, GATOR1 complex subunit)
- NRXN2 (neurexin 2)
- NUDT9 (nudix hydrolase 9)
- OGT (O-linked N-acetylglucosamine (GlcNAc) transferase)
- PCBD1 (pterin-4 alpha-carbinolamine dehydratase 1)
- PGGT1B (protein geranylgeranyltransferase type I subunit beta)
- PHKA1 (phosphorylase kinase regulatory subunit alpha 1)
- PI3 (peptidase inhibitor 3)
- PLPBP (pyridoxal phosphate binding protein)
- POU4F2 (POU class 4 homeobox 2)
- POU4F3 (POU class 4 homeobox 3)
- PTPRF (protein tyrosine phosphatase receptor type F)
- SOS2 (SOS Ras/Rho guanine nucleotide exchange factor 2)
- STK38 (serine/threonine kinase 38)
- STK39 (serine/threonine kinase 39)
- TBC1D1 (TBC1 domain family member 1)
- TEAD3 (TEA domain transcription factor 3)
- TLL2 (tolloid like 2)
- TXNRD1 (thioredoxin reductase 1)
- USP15 (ubiquitin specific peptidase 15)

Down-regulated or lower (48):
ABHD5, ADA, ADGRB1, AFF1, AKR1C1, APEH, ARHGAP25, ARL4C, ASAP2, ATP5PO, ATP6V1D, AURKA, BABAM2, BAHD1, BCAT1, BCLAF1, BEX4, C10orf95, CA14, CAP2, CAPNS1, CASP10, CCDC93, CD7, CES2,
CIB2, CLDN7, CNOT3, CNOT8, COCH, DHRS2, DICER1, DLEC1, DYNLL1, EHMT1, GOLGB1, IGFBP1, NOP14-AS1, PPP2R5D, RAE1, REX1BD, SLC25A5, SYK, ZNF787, ZNF821, ZNF862, ZNF91, ZNHIT3
